# BRD-K19181733_-666_MCF7_6.0_h_10.0_um

Organism: Homo sapiens
Source: Harmonizome dataset LINCS L1000 CMAP Signatures of Differentially Expressed Genes for Small Molecules
Set type: small molecule perturbation
Association: gene-small molecule associations by differential expression of gene following small molecule perturbation
Measurement: gene expression by L1000 assay

Increased expression (42):
DUSP4, TIPARP, VEGFA, INSIG1, LDLR, DDIT4, NEFL, OSBPL10, TNFAIP6, MSMO1, SERPINF1, TIMP3, TMEM47, AKR1C3, IER3, SLC7A11, FADS1, SCD, SFRP4, SCNN1A, RIPOR2, ASS1, ADGRF5, CCN1, ATF3,
AREG, ENPP1, ACLY, SST, OLFM1, ATP1A1, HMGCS1, PLAGL1, ASNS, GULP1, SQLE, EPHX1, PSAT1, CCL20, CYP51A1, 1060P11.3, DHCR7

Decreased expression (10):
ANPEP, CA2, CD9, FOXG1, FPGS, GRWD1, H2AX, HSPA1A, RFNG, ZSCAN18
